Organism: Homo sapiens
Source: Harmonizome dataset DeepCoverMOA Drug Mechanisms of Action
Set type: drug perturbation
Association: gene-small molecule associations by differential expression of gene following small molecule perturbation
Measurement: protein expression by mass spectrometry

High expression (99):
TCIRG1, DNAJB5, SLC45A1, KMT5B, CBFA2T2, TRAIP, PIAS3, SPATA33, BBS7, BEND7, RIC1, ATP2C2, APOLTP, SH3RF2, ZNF668, MIB2, NPHP3, TASP1, PTTG1IP, PMS1, ASTE1, YBX3, ATXN7L1, PET117, FAM177A1,
SLC17A5, NFIX, ZNF616, RPGRIP1L, TMEM102, JUND, POLR1D, ALMS1, GAS2L3, MYH6, TPM4, CSNK1G3, SAYSD1, ATG2B, DCAF17, H3C1, AIF1L, B9D1, TBC1D30, F3, TDG, USP20, C5orf34, UBXN8, MED30,
HNRNPU, ACIN1, LRRC45, SEMA6B, FADS3, MTHFD2, CCDC66, ARHGEF17, NDFIP1, SCAP, MDM4, NIN, CSNK1A1L, ATP6V0A1, RIMOC1, SLC12A4, SUCLG2, TMBIM6, F2RL1, ICAM1, DRC4, S100A10, EIF2AK3, ZNF580, MPZL2,
PSD3, TPM3, ANTXR1, CORO2A, SEC14L1, PLEKHA3, TMPPE, LMO7, PGGHG, MIPOL1, PRRX2, FGFRL1, ZHX2, DDX46, VSIR, TNFSF9, RAB33B, PDE4B, PIP5K1A, TRIM37, IRX4, H2AC18, RTN4RL2, CDAN1

Low expression (100):
TTLL4, ARL13B, MYT1, RTL8C, MYO1G, PTPRU, PCDH1, MYPOP, ACTMAP, SUCO, CDC37L1, TRIM13, RPL26, OSMR, SYNE4, PRRG1, USP43, GTF2A2, WDR20, PHF21A, RGPD8, CINP, ATP8B1, PLA2G15, RASSF7,
PKHD1L1, AREL1, PLAAT3, PAQR7, ORMDL1, BLTP1, ZBTB43, SERPINB8, MIEN1, DYNLT2B, PRKCB, MT-ND5, POLR3H, PPP1R35, MYO15A, TRAPPC6B, ERICH5, ZNF227, C6orf47, ICAM5, COMMD3, GIGYF1, RNF41, ZNF22, CHSY3,
ICMT, REV3L, HYKK, NANP, ATP6V1F, CEP290, TIPIN, CUTA, MINDY4, FLNA, TRMT44, PRX, C1GALT1C1, GLRX, ERAP1, TMEM11, PTPRK, SLC25A39, PTCD2, GKAP1, TIGD5, KDF1, MED31, D2HGDH, HM13,
MED22, MPND, ZNF286B, SNCA, CCDC158, TENM2, METTL22, RANBP17, ELMO1, LAMA5, GPRC5C, KDELR2, PRMT2, TMUB2, RINL, RAB31, ZFP64, TTC7A, PRR5, WDFY2, TMEM41A, ELF2, FAM185A, ATMIN, ANAPC11

Gene set: Benethamine
Link: https://pubchem.ncbi.nlm.nih.gov/compound/65055
